# CPC019 PC3 6H-BRD-K98834634-10.0

Organism: Homo sapiens
Source: Enrichr library LINCS L1000 Chem Pert
Set type: genes differentially expressed after treatment with a drug or compound
Resource: https://clue.io/

Up-regulated or higher (12):
- ADH5 (alcohol dehydrogenase 5 (class III), chi polypeptide)
- AKAP13 (A-kinase anchoring protein 13)
- APOE (apolipoprotein E)
- ARID1A (AT-rich interaction domain 1A)
- CA4 (carbonic anhydrase 4)
- CEBPD (CCAAT enhancer binding protein delta)
- CENPN (centromere protein N)
- CRTC3 (CREB regulated transcription coactivator 3)
- CRY2 (cryptochrome circadian regulator 2)
- HSD17B11 (hydroxysteroid 17-beta dehydrogenase 11)
- PDE4DIP (phosphodiesterase 4D interacting protein)
- PTK2B (protein tyrosine kinase 2 beta)

Down-regulated or lower (2):
BTBD3, BAG3
